Organism: Mus musculus
Source: KnockTF
Method: differential expression after knockdown or knockout of a transcription factor or cofactor; direction is not given

Most changed genes, in the source's order (200):
Ech1, Oxt, Cuedc2, Avp, Adamts4, Mobp, Mog, Gdpd3, Mal, Cln3, Gltp, Fa2h, Rps15a, Ptgds, Enpp6, Psmb5, Cryab, Trh, Ppp2r3c, Slc44a1, Gamt, Mag, Plvap, Enpp2, Arpc1b,
Pdlim2, Plxnb3, Zfp597, Ccdc124, Slc17a7, Dhcr24, Trf, Dpagt1, Usp29, Elovl1, Gsn, Sirt2, Cox6a2, Rhog, Ptms, Gal3st1, Ptpn5, Mcam, Slc17a6, Zdhhc9, Tmem63a, Purb, Ehd3, Grb14, Gal,
Cops8, Xlr4a, Drd2, Ndrg1, Sdf4, Nr2f1, Ca14, Cit, Fus, Stmn4, 4933427D14Rik, Gpr6, Rhou, Cadps2, Egr4, Apod, Cbln1, Kcnh3, Bmp4, Rab33a, Scd2, Cyb5d2, Noazfp, Hapln4, Klf13,
Itgb4, Tmem141, S100a13, Tjap1, Myo18a, Lyrm1, Erdr1x, Olig1, Cacng4, Mt2, Sh3gl3, Bin1, H2-T13, Bola2, Gmds, Tspan31, Ndufb10, Evi2a, Ern2, Pcyt2, Bloc1s1, Gp1bb, Igfbp4, Scn1a, Camkk2,
Cldn11, Taldo1, Inppl1, Tmem98, 6430706D22Rik, Nars1, Sec14l1, Git1, Zfp764l1, Gab1, Blcap, Vim, Egln2, Jph4, B3galt6, Rgs5, Nrn1, Cbln4, Abhd4, S100a6, Mkrn1, Pcyt1a, Ide, Stk40, Ssbp4,
Vtn, Npc2, Olfml1, Ppp1r1a, Cdk5rap2, Nrgn, Tbl1x, Pik3c3, Foxp1, Mapk3, Slc5a6, Lims2, Lsm3, Znrf1, Cd9, Gna12, Stmn2, Cdc42ep2, Rab9b, Wdr75, Ddit4, Aplp1, Rtkn, Pou3f1, AW551984,
Srpra, Cyp46a1, Gpr17, Kcnh1, Exosc2, Ddx6, Ppp3r1, Adcy1, Cdca7, Magee1, Eif4a2, Sgk2, Bcar1, Pkia, Fjx1, D830030K20Rik, Csrp1, Slc12a9, Rtn4rl1, Prps1, Cck, Llgl1, Ca2, Srd5a1, Myoc,
Ndufs2, Lrrc4b, Txnl4b, Bcas1, Igsf8, Nfasc, Unc5b, Isl1, Chd4, Baiap2, Ninj2, Pdk3, Trak1, Hr, Upf3a, Smarcb1, Pltp, Mvd, Elavl2, Fbxo25, Lsm12, Nudt4, Cxcl12, Sst, Gusb

Perturbed factor: Thap1 (DataSet_11_166)
